# CPC008 PC3 24H-ncgc00184834-01-10.0

Organism: Homo sapiens
Source: Enrichr library LINCS L1000 Chem Pert
Set type: genes differentially expressed after treatment with a drug or compound
Resource: https://clue.io/

Up-regulated or higher (33):
- ABLIM1 (actin binding LIM protein 1)
- ADCK2 (aarF domain containing kinase 2)
- ANO2 (anoctamin 2)
- APOE (apolipoprotein E)
- AZGP1 (alpha-2-glycoprotein 1, zinc-binding)
- BCL2 (BCL2 apoptosis regulator)
- CCDC33 (coiled-coil domain containing 33)
- CCDC40 (coiled-coil domain 40 molecular ruler complex subunit)
- CCND2 (cyclin D2)
- CDK10 (cyclin dependent kinase 10)
- COL6A3 (collagen type VI alpha 3 chain)
- CYP4B1 (cytochrome P450 family 4 subfamily B member 1)
- DCP1A (decapping mRNA 1A)
- DDX27 (DEAD-box helicase 27)
- ECEL1 (endothelin converting enzyme like 1)
- EI24 (EI24 autophagy associated transmembrane protein)
- ERAP1 (endoplasmic reticulum aminopeptidase 1)
- FAM107A (family with sequence similarity 107 member A)
- FAM174C (family with sequence similarity 174 member C)
- GBE1 (1,4-alpha-glucan branching enzyme 1)
- GRM5 (glutamate metabotropic receptor 5)
- KAT8 (lysine acetyltransferase 8)
- LAMC3 (laminin subunit gamma 3)
- MBOAT7 (membrane bound acylglycerophosphatidylinositol O-acyltransferase MBOAT7)
- NFKBIA (NFKB inhibitor alpha)
- PSMG1 (proteasome assembly chaperone 1)
- PTPRF (protein tyrosine phosphatase receptor type F)
- RAB3GAP2 (RAB3 GTPase activating non-catalytic protein subunit 2)
- RAD50 (RAD50 double strand break repair protein)
- RANBP9 (RAN binding protein 9)
- TAF1A (TATA-box binding protein associated factor, RNA polymerase I subunit A)
- ZMIZ1 (zinc finger MIZ-type containing 1)
- ZNF407 (zinc finger protein 407)

Down-regulated or lower (39):
- WASHC3 (WASH complex subunit 3)
- EIF2B3 (eukaryotic translation initiation factor 2B subunit gamma)
- ULK2 (unc-51 like autophagy activating kinase 2)
- GHR (growth hormone receptor)
- KAT7 (lysine acetyltransferase 7)
- COL10A1 (collagen type X alpha 1 chain)
- ATP2A3 (ATPase sarcoplasmic/endoplasmic reticulum Ca2+ transporting 3)
- CPNE6 (copine 6)
- STAT5B (signal transducer and activator of transcription 5B)
- KHDRBS3 (KH RNA binding domain containing, signal transduction associated 3)
- ACTL7A (actin like 7A)
- BRD3OS (BRD3 opposite strand)
- PRY (PTPN13 like Y-linked)
- DUSP22 (dual specificity phosphatase 22)
- CST6 (cystatin E/M)
- MPP3 (MAGUK p55 scaffold protein 3)
- PIN1 (peptidylprolyl cis/trans isomerase, NIMA-interacting 1)
- CDKN2D (cyclin dependent kinase inhibitor 2D)
- ACOX1 (acyl-CoA oxidase 1)
- ASRGL1 (asparaginase and isoaspartyl peptidase 1)
- CACNB1 (calcium voltage-gated channel auxiliary subunit beta 1)
- ELK4 (ETS transcription factor ELK4)
- DTNA (dystrobrevin alpha)
- AKT1 (AKT serine/threonine kinase 1)
- AMIGO2 (adhesion molecule with Ig like domain 2)
- IL27RA (interleukin 27 receptor subunit alpha)
- ATF1 (activating transcription factor 1)
- GABRP (gamma-aminobutyric acid type A receptor subunit pi)
- APEH (acylaminoacyl-peptide hydrolase)
- CPOX (coproporphyrinogen oxidase)
- ATP6V0E1 (ATPase H+ transporting V0 subunit e1)
- GRIN1 (glutamate ionotropic receptor NMDA type subunit 1)
- DSP (desmoplakin)
- CDH3 (cadherin 3)
- ATXN7L1 (ataxin 7 like 1)
- DLEC1 (DLEC1 cilia and flagella associated protein)
- ASCL3 (achaete-scute family bHLH transcription factor 3)
- ALOX5AP (arachidonate 5-lipoxygenase activating protein)
- GPR161 (G protein-coupled receptor 161)
